Set: Fingolimod (hydrochloride)_AN3 CA
Species: Homo sapiens
Database: Harmonizome dataset Tahoe Therapeutics Tahoe 100M Perturbation Atlas
Description: Fingolimod (hydrochloride) perturbation in AN3 CA cell line (Tahoe Therapeutics)
Set type: drug perturbation
Association: gene-drug perturbation associations by differential expression of gene following drug perturbation
Measurement: gene expression by RNA-seq

Increased expression (100):
PRKG1, MEST, VIM, IMMP2L, B3GALT1, TSHZ2, TRIO, CADM2, MGP, KMT2C, HMGA2, PCM1, ATXN2, RBPJ, PEG10, GMDS, JMJD1C, HSP90AA1, PDE4D, FGFR1, GBE1, ARID4B, HSP90AB1, KMT2E, NCOR2,
DLG1, CTBP2, EGFR, USP9X, PABPC1, SOBP, GOLGA4, NFAT5, KAZN, PLS3, TEAD1, THSD4, VEGFA, ERBIN, P4HA1, ZFHX3, TPK1, HDAC2, KAT6B, ACTG1, FRMD6, ATP8A1, FNDC3B, MTUS1, KDM5B,
NPM1, PHF3, ZMIZ1, PTK2, EIF3A, YBX1, MEOX2, ERC1, TRERF1, SOX4, RAD51B, NBEA, FAM13A, SCD, PRELID2, NAP1L1, TTC3, TNIP1, LDHA, AP3B1, ARHGAP5, SPTBN1, RREB1, CHCHD2, RABGEF1,
ZFAND3, TOP1, HMGA1, MAP4K5, REV3L, MICU1, TBCA, PDIA3, FTL, DDX56, RPS6, PDE8A, TPI1, RAB7A, SLC2A3, COL1A2, SCRN1, SCFD1, SIK3, APLP2, MACF1, FLNB, TNRC6C, KPNA4, NUDCD3

Decreased expression (100):
- HMGB2 (high mobility group box 2)
- MT2A (metallothionein 2A)
- TOP2A (DNA topoisomerase II alpha)
- RPS23 (ribosomal protein S23)
- MYEF2 (myelin expression factor 2)
- NUCKS1 (nuclear casein kinase and cyclin dependent kinase substrate 1)
- CAMTA1 (calmodulin binding transcription activator 1)
- ZNF207 (zinc finger protein 207)
- SEPTIN7 (septin 7)
- MALSU1 (mitochondrial assembly of ribosomal large subunit 1)
- H1-4 (H1.4 linker histone, cluster member)
- EXOC6B (exocyst complex component 6B)
- PARP14 (poly(ADP-ribose) polymerase family member 14)
- KIF11 (kinesin family member 11)
- CENPF (centromere protein F)
- WDR26 (WD repeat domain 26)
- CENPE (centromere protein E)
- EPS15 (epidermal growth factor receptor pathway substrate 15)
- ASPM (assembly factor for spindle microtubules)
- SON (SON DNA and RNA binding protein)
- IREB2 (iron responsive element binding protein 2)
- RDX (radixin)
- ANLN (anillin, actin binding protein)
- CEP55 (centrosomal protein 55)
- RPL38 (ribosomal protein L38)
- ANO10 (anoctamin 10)
- RAD21 (RAD21 cohesin complex component)
- ADGRA3 (adhesion G protein-coupled receptor A3)
- SLC19A1 (solute carrier family 19 member 1)
- KMT2A (lysine methyltransferase 2A)
- UBR2 (ubiquitin protein ligase E3 component n-recognin 2)
- RNGTT (RNA guanylyltransferase and 5'-phosphatase)
- CMC2 (C-X9-C motif containing 2)
- GAS2L3 (growth arrest specific 2 like 3)
- DCAF7 (DDB1 and CUL4 associated factor 7)
- PRKDC (protein kinase, DNA-activated, catalytic subunit)
- DHRS3 (dehydrogenase/reductase 3)
- TPT1 (tumor protein, translationally-controlled 1)
- SMAP1 (small ArfGAP 1)
- DCP2 (decapping mRNA 2)
- FER (FER tyrosine kinase)
- YTHDC2 (YTH N6-methyladenosine RNA binding protein C2)
- ZC3H6 (zinc finger CCCH-type containing 6)
- SFSWAP (splicing factor SWAP)
- EIF4EBP2 (eukaryotic translation initiation factor 4E binding protein 2)
- CDK5RAP2 (CDK5 regulatory subunit associated protein 2)
- HSD17B12 (hydroxysteroid 17-beta dehydrogenase 12)
- YME1L1 (YME1 like 1 ATPase)
- SBF2 (SET binding factor 2)
- RPS29 (ribosomal protein S29)
- RPL36 (ribosomal protein L36)
- OGA (O-GlcNAcase)
- ATP9B (ATPase phospholipid transporting 9B)
- IER3 (immediate early response 3)
- RPLP2 (ribosomal protein lateral stalk subunit P2)
- WTAP (WT1 associated protein)
- RHEB (Ras homolog, mTORC1 binding)
- ARL6IP1 (ARL6 interacting reticulophagy regulator 1)
- USP13 (ubiquitin specific peptidase 13)
- PTPN14 (protein tyrosine phosphatase non-receptor type 14)
- CAMKMT (calmodulin-lysine N-methyltransferase)
- GLG1 (golgi glycoprotein 1)
- SPDL1 (spindle apparatus coiled-coil protein 1)
- CTNND1 (catenin delta 1)
- GNAQ (G protein subunit alpha q)
- ZNF107 (zinc finger protein 107)
- CKAP2L (cytoskeleton associated protein 2L)
- FAM135A (family with sequence similarity 135 member A)
- SMC1A (structural maintenance of chromosomes 1A)
- KIAA1958 (KIAA1958)
- LGALS12 (galectin 12)
- TWSG1 (twisted gastrulation BMP signaling modulator 1)
- RPL37 (ribosomal protein L37)
- SQSTM1 (sequestosome 1)
- KCNN4 (potassium calcium-activated channel subfamily N member 4)
- TMEM131 (transmembrane protein 131)
- ZFP36L1 (ZFP36 like 1 zinc finger CCCH-type)
- PHACTR2 (phosphatase and actin regulator 2)
- ZNF608 (zinc finger protein 608)
- ZNF652 (zinc finger protein 652)
- PTPRJ (protein tyrosine phosphatase receptor type J)
- VDAC1 (voltage dependent anion channel 1)
- WDR44 (WD repeat domain 44)
- NCAPG (non-SMC condensin I complex subunit G)
- USP3 (ubiquitin specific peptidase 3)
- HNRNPA2B1 (heterogeneous nuclear ribonucleoprotein A2/B1)
- GMPS (guanosine monophosphate synthase)
- RPS27A (ribosomal protein S27a)
- ARID1B (AT-rich interaction domain 1B)
- KIF20B (kinesin family member 20B)
- CEP192 (centrosomal protein 192)
- TUBB (tubulin beta class I)
- WDFY2 (WD repeat and FYVE domain containing 2)
- RPL6 (ribosomal protein L6)
- KDM3A (lysine demethylase 3A)
- PSMB1 (proteasome 20S subunit beta 1)
- ZFP91 (ZFP91 zinc finger protein, atypical E3 ubiquitin ligase)
- THUMPD2 (THUMP domain 2 tRNA and snRNA guanosine methyltransferase)
- MKI67 (marker of proliferation Ki-67)
- TIPRL (TOR signaling pathway regulator)
